# Nr1i3 hNR1I3 KI (in mNR1I3-/- background) mouse GSE40120 sample 3071

Organism: Mus musculus
Source: Enrichr library Gene Perturbations from GEO
Set type: genes differentially expressed after knockdown, knockout, mutation or overexpression of the named gene
Resource: http://www.ncbi.nlm.nih.gov/geo/

Up-regulated or higher (328):
1200016E24RIK, 1810055G02Rik, 2610528J11Rik, 6430706D22Rik, Abcc3, Abhd1, Abhd5, Abhd8, Acacb, Acad10, Acot1, Acsl5, Actg1, Adi1, Adsl, Ahsa1, AI413582, Akr1b7, Alad, Alas1, Alg5, Alyref2, Amdhd1, Angptl4, Anp32a,
Ap4s1, Apcs, Apoa4, Apobec1, Aqp8, Arf5, Por, Arrb1, As3mt, Asl, Aspa, Atad3a, Atp6v0a2, B3galnt1, BC089597, Bkgd, Bod1l, Bpnt1, Brap, Brd7, C1qtnf4, Cabp7, Cbr1, Ccdc91, Ccl9,
Ccnq, Cdk18, Cela1, Ces1d, Ces1e, Ces1g, Ces2a, Chchd4, Chd1l, Cish, Cldn14, Cnmd, Cnot8, Col17a1, Cops4, Cox6b2, Crcp, Creld1, Creld2, Crlf2, Ctnnbl1, Ctse, Cyp17a1, Cyp26a1, Cyp2a5,
Cyp2b10, Cyp2c39, Cyp2c55, Cyp2d34, Cyp39a1, Cyp3a13, Cyp4a10, Cyp4a12a, Cyp4a14, Dbp, Dclre1a, Dcps, Dedd2, Dmac2, Dnmbp, Dstn, Dusp1, Dusp14, Dynll1, Elmod3, Elovl1, Elovl5, Elovl6, Ercc3, Eya2,
Fahd1, Fam107b, Fam20b, Fam241b, Fam32a, Fam3c, Fbxl6, Fdx1, Fh1, Fkbp5, Fmn2, Fmo1, Furin, Fut8, Fzd8, G0s2, G6pc1, Gadd45a, Gadd45g, Galnt11, Gbgt1, Gde1, Rgs16, Gdpd3, Gm14419, Gm1971,
Gm3579, Gm4354, Gm6788, Gm7334, Gmnn, Golim4, Got1, Gpcpd1, Gpt2, Gpx7, Grem2, Gsta1, Gsta2, Gstm2, Gstm3, Gstm4, Gstm5, Gstm6, Gstt3, Gusb, Gypc, Gys2, H2ac23, H4c3, Hal,
Hdhd3, Hexb, Hjurp, Hmgb2, Hopx, Hps4, Hsp90aa1, Hspa4l, Hspb1, Hsph1, Htatip2, Hyal1, Hyi, Ifi202b, Igfbp1, Igk-V1, Ikbke, Il17rb, Il1rn, Inmt, Kdm2b, Keg1, Klf10, Kyat3, L3hypdh,
Lag3, Laptm4b, Lims2, Lpin1, Lpin2, Lrrc8a, Lsm10, Lyplal1, Lyrm2, Mafb, Manf, Map2k6, Map3k5, Gck, Marco, Mbd1, Mc1r, Mettl8, Mpv17l, Mrpl23, Mrps28, Mtap, Myo7a, Nampt, Nat8f5,
Ncapd2, Neat1, Ngdn, Ngef, Nnt, Nop58, Nr1i2, Nr2c1, Nrep, Nrg4, Nucb2, Nudt1, Nudt16, Nudt19, Ogfrl1, Onecut1, Osbpl2, Oxct2a, P2ry1, Papss1, Parp16, Pebp1, Pecam1, Peg3, Pex26,
Pfdn2, Pfkfb1, Phlda1, Pigp, Pira1, Pla2g6, Plk3, Pnp2, Polr2h, Polr3g, Prom1, Prr5, Prss8, Cap1, Prxl2b, Prxl2c, Psph, Ptp4a1, Pus7, Pycr3, Rab20, Rapgef4, Rarb, Rbp1, Rcl1, Rdh11,
Retreg1, Rgs5, Ropn1l, Rps4l, Rrp12, Rrp15, Rrs1, Sae1, Sall3, Sdsl, Sec14l4, Serpina1b, Serpina3m, Sfi1, Sil1, Slc10a2, Slc13a2, Slc22a5, Slc25a33, Slc25a37, Slc25a51, Slc29a1, Slc2a1, Slc46a3, Slc5a6,
Slc7a2, Smarca2, Snd1, Snrk, Snx10, Socs2, Spns2, Srm, Srxn1, St3gal5, Stbd1, Sugct, Sulf2, Sult1d1, Tagln, Tefm, Tgfbr2, Thrsp, Tie1, Timm10, Tk1, Tlcd2, Tm7sf3, Tmed3, Tmem37,
Tmem51, Tomm5, Tor1a, Tpra1, Trappc6a, Treh, Trim24, Tsen15, Tsku, Tstd1, Ttc23, Ttc27, Ttc33, Tubb3, Txnip, Ubiad1, Ugdh, Upp2, Usp2, Vnn1, Vnn3, Wee1, Xylt2, Zbtb22, Zfp386,
Zgpat

Down-regulated or lower (272):
Ifit1, Nr1d1, Prtn3, Mug1, 2410018L13Rik, Cxcl1, Dct, Hmgcs1, C77609, Apob, Hsd17b12, Irf7, Mt2, Atp11c, Hba-a1, Nfkbiz, C9, Fabp5, Casp6, Atp11a, Inhbc, Ar, Lmo2, Arhgef10, Fermt2,
Ldha, Ifit3, Slc41a2, Cfhr1, Copa, Tspan12, Tifa, Mndal, Adh4, Adgre4, Gm10401, Cat, Ppm1m, Cdh1, Eid1, Pde4b, Ppp1r3c, Saa4, Cfh, Hoxc13, Serpine2, Gab3, Fbp1, Cxcl14, Aadac,
Atm, Cyp3a25, Ptprf, Defb15, Npr2, Meox1, C4bp, Clpx, Gli3, LOC100505088, Lgr5, Igf2bp2, Comt, Parp14, Nr1i3, Nudcd3, Pax4, Slc17a2, Bhmt, Mmd, Trim43a, Cd59a, Gas6, Clcnkb, Fign,
Tmem87a, Mcoln2, Hbb-b1, Bmal1, St3gal3, Ube2e2, Aqp9, Lpl, Hsd3b7, Prkar2a, Slc38a2, Ca3, Cep85, Scg3, Tnfsf8, Bco2, Xlr3b, Septin10, Pls3, Sh3bgrl, Cyp7a1, Ddit4, Tes3-ps, Lilrb4a, Rgn,
Trem1, Rpap3, Hmgb3, Adamdec1, Rem2, Xlr4c, Dio1, Cd164, Resf1, Osmr, Slco2a1, Slco1a4, Rad23b, Clec7a, 4933421I07Rik, Zfp280c, Il13ra1, Rdx, Apoa5, Dnlz, Akr1c20, Rcsd1, BC094435, Cpeb4, Hsd3b5,
Tsen34, Gbp6, Cks1b, Xrn1, Ankrd33b, Crot, Prelid3a, Tubb4a, Ap2b1, Clec2h, Hsd17b13, LOC100504837, Trafd1, Ifrd2, Psapl1, Asns, Dpyd, Errfi1, Ccl8, Agfg2, Ccl6, Lbr, Igfbp3, Steap4, Ihh,
Cpox, Rnase4, Gpha2, Zim3, Socs3, Gm7609, Wsb1, Cyb561, Msmo1, Asprv1, S1pr1, Rad51b, Nudt7, Zbtb18, Etfdh, Cldn2, Lrg1, Tlcd4, Ei24, Cyp4v3, Cfi, Atf6, Csad, Cald1, Snhg11,
Cycs, Tab2, Mlh1, Ifi209, LOC100503721, Lgr6, Nav2, Leap2, Psap, Serpina1a, Cdh2, Fzd9, Oat, Srebf1, Lasp1, Grb14, Mapk8ip1, Klra3, P2rx4, Tcl1b3, Trmt44, Hsd3b6, St8sia5, Rnft1, Igkj1,
Zc3h12c, Bltp1, Nup160, Unc13b, Serpina3k, S100a9, Upk3b, Pcp4l1, Cyp7b1, Mme, Acnat2, Olfml2b, Or52e15, C1s1, Dnajc12, Il1r1, GM3601, Brwd3, Mbl2, Col3a1, Hsd3b3, AI464131, Slc22a1, Stat2, Krtap5-4,
Orm2, Chka, Sec11c, Rbm3, Sucnr1, Lrp5, Psors1c2, Slc30a5, Dnase2a, Prkd3, Psmg2, Nptn, Nat8f2, Helz2, Ppara, Moxd1, Ucn2, Flvcr2, GM19491, Phldb2, C1rb, 2810459M11Rik, Fshr, Mpc1, B3galt1,
Ercc6l, Casq1, Akr1c6, Asb13, Flot2, Fcgr4, Fabp2, Prkcd, Sat1, Or8a1b, Ugt2b38, Parp3, Cyb5b, 0610005C13Rik, Apoc4, Fgd6, Lnx1, Gclc, Vasn, Slc4a4, Mif4gd, S100a8

Study: GSE40120
